Gene set: BA-23-XC02_10uM
Species: Homo sapiens
Database: Harmonizome dataset NIBR DRUG-seq U2OS MoA Box Gene Expression Profiles
Description: Dose=10uM, Indoramin, alpha1-Adrenoceptor Antagonists targeting ADRA1B, HTR1E, HTR1F (Novartis, 33625)
Link: https://pubchem.ncbi.nlm.nih.gov/compound/33625
Set type: drug perturbation
Association: gene-drug perturbation associations by differential expression of gene following drug perturbation
Measurement: gene expression by RNA-seq

Increased expression (6):
RPS3, CRYAB, NPC2, ATP6V0B, MYL2, SERPINE1
